Organism: Homo sapiens
Source: Harmonizome dataset Tahoe Therapeutics Tahoe 100M Perturbation Atlas
Set type: drug perturbation
Association: gene-drug perturbation associations by differential expression of gene following drug perturbation
Measurement: gene expression by RNA-seq

Increased expression (100):
RPS6, MYH9, MKI67, MT2A, ASPH, HSP90B1, GOLGA4, NPM1, EEF1A1, TPM3, GOLGB1, GAPDH, YBX1, HSP90AA1, RPS2, PPP1R15A, CENPF, NRIP1, AKAP12, EEF1G, BNIP3, RPL3, HSPA8, HIVEP2, GBE1,
HSP90AB1, SPTAN1, TMF1, BRD2, KTN1, DSPP, TOP2A, EIF3A, PABPC1, SNX9, VMP1, DNAJC5, RPS12, JMJD1C, MACF1, RUNX1, H1-4, DSG2, SET, TNIP1, RPS8, EZR, NDRG1, ITGA2, HSPA9,
TTC3, UACA, LAMB3, CALM2, APLP2, IQGAP1, ASPM, P4HA1, SMC1A, CDCP1, HNRNPU, PDE4D, HADHA, FNIP1, RPL14, LRBA, B2M, KIF5B, NCEH1, RPL7A, SPAG9, PDXDC1, BHLHE40, ECPAS, RPL37A,
SPTBN1, ARF4, SETD5, CKAP5, RPS3, ZC3HAV1, TXNRD1, SFTPA2, OPTN, AKAP9, HELZ, ANO6, MYO6, TPD52, EIF4B, PDIA6, APP, SYNE2, BBX, EPRS1, VEGFA, BCLAF1, P4HB, EIF4G1, KPNA4

Decreased expression (100):
HSPA5, TMSB10, ACTG1, RHEX, FLNA, SIPA1L3, PAX8, CCND1, IGFBP3, AHNAK, LDHA, ITGA3, DLC1, ACTN4, ITGB8, TPT1, EGFR, H1-0, DCBLD2, RBMS3, HMGA2, ALCAM, PRELID2, TUBB, DSCAML1,
KRT7, RPS24, ATG7, ADAMTS9, BICD1, BRIP1, F3, GNB1, ARF1, RPL35A, PHLDB2, AGAP1, RAB7A, LOC112694756, ANKRD10, PLEKHB2, WWOX, RFC3, FRAS1, UBE2E2, ZFP36L1, HMGA1, SLC25A36, ENOSF1, SH3TC2,
SRGAP1, TBL1XR1, ERO1A, FOXK1, LARP1, MYOF, KLF6, PCED1B, UBE2D2, POU5F1, CREB5, CD44, ARHGEF10, TMSB4X, CLDN1, GNPDA1, KRT19, PLEC, HMGB1, BICC1, S100A4, NF1, RASA3, SPDYA, TUBA1B,
SUCLG2, NUCKS1, PGK1, DDX5, TBC1D22A, KAZN, TMEM123, TNS3, ZBTB20, SPATA13, HNRNPD, CMSS1, WDR45B, CAPNS1, MGLL, MAML2, ANXA2, VDAC1, PAN3, NSD2, PTPRK, SMARCC1, G3BP1, ABLIM1, MGMT

Set: Pasireotide (acetate)_HEC-1-A
Pasireotide (acetate) perturbation in HEC-1-A cell line (Tahoe Therapeutics)
